Silenced gene: MAPKBP1
Species: Homo sapiens
Database: CM4AI KOLF21J CRISPRi Gene Perturbation Atlas, Harmonizome

Up-regulated genes (249):
ZSCAN2, INHBC, NT5C1B, ICAM4, ADAM7, MUC5AC, GALNT15, FLI1, SELPLG, PLB1, TEK, TBXAS1, HES4, GPR35, PCDH12, KDM1B, KCNA7, SPRR2F, NAPEPLD, C5AR2, ASB8, SIDT1, TIAM2, GSG1, GC,
SPATA31C2, FITM1, CDCP2, PIWIL3, CD226, LYL1, DPEP1, CSF2RB, PITX2, STEAP4, SPATA31F3, SIAH3, LINC02798, POU2AF1, PADI1, LRRC73, MISP3, KLRC2, LIMS3, RNF39, CCDC38, HHIP, WDSUB1, STOML3, DLX3,
FCER2, KCNN2, VIT, MTM1, COX6A2, SMNDC1, PPM1L, RAET1G, TEX48, LANCL3, HMX2, NKX6-2, RRM2, PATE2, C11orf16, DNTT, SMIM38, REEP5, CNTNAP4, WFDC1, ZNF431, XIRP2, SLC2A2, CASP8, SPRR2E,
OSTN, BCL7B, CGN, ARRDC5, HTR3C, LRRIQ3, KIF2B, SOWAHA, SLN, SIRPD, NXF2B, ETV7, LPA, DCAF13, USH1G, ARL6IP1, CDCA7, MUCL1, GRIA2, GPR149, LOC124902436, TTC9B, TMPRSS13, SMIM5, SLC25A2,
DIRAS2, ANKRD20A1, TRAK1, H1-6, IL19, LRRC49, MAB21L3, CABP4, FGFR4, TBC1D26, ANKRD62, JAGN1, PF4V1, FLT4, SLC16A7, S100A2, RNF227, TMC2, EXOC3L4, ASPA, MYOC, ZG16B, DNASE1L2, RTL9, SCGB1A1,
CPN2, SCRT1, SLC35G5, ITGB2, GPLD1, LHX2, CAPN9, AVP, SIGLECL1, SPATA31G1, LVRN, RBM20, SEMA6B, IRF8, OR14A16, BHLHA9, IFIT3, VWC2L, CABCOCO1, KLHL6, SHCBP1L, ZAR1L, GCM1, LOX, C10orf53,
KCND2, MYOZ2, P2RY13, CCDC9B, EXOC3L1, CAMK1G, RGPD3, GOPC, ID1, OR56A5, DHH, FXN, KLHL1, ELF4, COL19A1, GDA, PMCH, H2BC1, ANGPTL1, TNR, MKKS, VN1R1, HS3ST6, LOXL4, CELF3,
GNGT1, MMRN1, ANKRD30A, IL26, MRC1, DEFB134, PLAAT1, OR51I2, APOBEC4, CSF1R, HOXD3, WDR93, OC90, SMIM24, TEX38, SYNGR4, CHCHD7, LMO7, RASA1, GJB4, SERPIND1, PCDH8, HELLS, TAS2R41, KHDC3L,
CFB, NAV1, PDIA2, EPPIN, DAW1, GOLGA6A, FCAR, OR52N2, ADARB1, TGM4, GUCY1A1, PGM5, HNMT, ALLC, H1-10, FBXO46, SLC35A1, NKX6-3, STING1, PTH, APLF, TAS2R43, GPC3, SIM2, MISO1,
EIF3A, AGTR1, SERPINA10, NUTM2B, FXYD1, MCCD1, TBC1D3I, SLC16A11, INPP5F, PPP1R3G, APPL1, AGR2, OR9H1, ST6GALNAC2, RHAG, CPSF4L, MTNR1B, AOC3, FKBP1C, HCRTR2, CFAP65, SLC19A3, SLC16A9, PCDHAC2
